Organism: Homo sapiens
Source: Harmonizome dataset Tahoe Therapeutics Tahoe 100M Perturbation Atlas
Set type: drug perturbation
Association: gene-drug perturbation associations by differential expression of gene following drug perturbation
Measurement: gene expression by RNA-seq

Increased expression (100):
AKAP12, ICAM1, FNDC3B, IGFBP3, WWTR1, DCBLD2, STAT1, PITPNC1, DST, ST3GAL6, CD59, ANGPTL4, PPFIBP1, SMAD3, LPP, PRELID2, INPP5F, SPTBN1, OSBPL10, ZBTB38, YWHAZ, TEAD1, FGGY, PTK2, EHBP1,
SHC4, SIPA1L1, EYA1, ERO1A, IGF2BP2, SERINC1, AMOTL1, NRG3, CDK6, ANXA2, NAMPT, MELTF, CENPF, AFDN, TANC1, ASPH, MAML3, SH3KBP1, KLF7, OSBPL3, PARP14, STC1, RUNX1, USP9X, ANKRD28,
TMTC2, UBASH3B, QKI, PRKCSH, TNNC1, ABTB2, IL1RAP, OPHN1, AKAP13, ZNF608, ZEB2, BHLHE40, FBXL17, SAMD9, TASOR, AP1S3, ANO6, CNKSR3, MT1X, ARID1B, KHDRBS3, EZR, HCN1, RNF145, HIF1A,
NFE2L1, FAM78B, SFTPA2, ARHGAP21, PFKFB4, TUG1, PARP9, NPC1, TOP2A, SLC26A2, MT2A, MTHFD1L, RRM2, SETBP1, LEF1, NBPF8, CSNK1G3, EEF1A1, TENM1, MAP4K4, SLC5A3, ERRFI1, DDX60, ZC3HAV1, AP1S2

Decreased expression (100):
VIM, GAPDH, IMMP2L, LSAMP, UBC, NLGN1, PABPC1, GOLGA4, SPARC, EEF2, HSPA5, HSP90AB1, RPS27A, PTMA, SERPINE2, RPS3, SQSTM1, RAB7A, PCBP2, CCND1, PPFIA1, HSP90B1, RPS6, CXCL8, HSPA9,
RPS8, PDIA3, SLC39A11, CALU, SREBF2, TMSB10, RTN4, BCAS3, MAP1LC3B, RPL23, P4HB, RHOA, PKM, EP300, FLNA, RPS13, ANKRD1, PRAME, MAGI3, FTL, HLA-B, GPHN, TAF15, EIF1, ACTG1,
DLGAP1, DEK, RPLP1, AHCYL1, SERPINA3, TIMP2, ASH1L, NUCKS1, HMGA1, FHIT, ENO2, DNAJC5, MAP4, SMG1, NAP1L1, S100A9, RPS15, DLG1, RPL8, SRPK2, RPL5, CTTN, RPL37A, HSP90AA1, RASAL2,
PRRC2C, CALR, RBM25, NKTR, P4HA1, RPLP2, SMARCC1, PHLDA1, ENO1, EMP1, ATP1B3, POLR2F, WDR45B, TXNRD1, RPL34, CAMTA1, GBE1, FUS, CHCHD2, FSTL5, COMMD10, HMGA2, PRKRIP1, SOX5, LGALS3BP

Set: Lumateperone (tosylate)_SK-MEL-2
Lumateperone (tosylate) perturbation in SK-MEL-2 cell line (Tahoe Therapeutics)
